Organism: Homo sapiens
Source: Harmonizome dataset NIBR DRUG-seq U2OS MoA Box Gene Expression Profiles
Set type: drug perturbation
Association: gene-drug perturbation associations by differential expression of gene following drug perturbation
Measurement: gene expression by RNA-seq

Increased expression (2):
NCAPD2, SERP1

Set: BA-07-GC72_0.01uM
Dose=0.01uM, Flutamide, Androgen Receptor Antagonists targeting AR, CYP1B1 (Novartis, 3397)
Link: https://pubchem.ncbi.nlm.nih.gov/compound/3397
